Organism: Homo sapiens
Source: Harmonizome dataset NIBR DRUG-seq U2OS MoA Box Gene Expression Profiles
Set type: drug perturbation
Association: gene-drug perturbation associations by differential expression of gene following drug perturbation
Measurement: gene expression by RNA-seq

Increased expression (411):
DDIT4, EIF4EBP1, TPI1, KRT17, UPP1, GAPDH, LOC112694756, CA9, IER3, NDRG1, SERPING1, ZP4, VKORC1, PGK1, P4HB, TNIP1, ENO2, HLA-B, PHGDH, TRIB3, FAM162A, C1QL1, SLC3A2, CSRP1, SLC2A1,
LARP6, TMSB10, NUPR1, PPP1R16A, NOP53, SLC1A5, TIMP1, CEBPB, NPPB, PLOD1, ATF4, GDF15, SDC4, P4HA2, CDPF1, BLVRB, GNPDA1, MZT2A, DDTL, CHAC1, CLTB, FXYD5, PCK2, WDR54, ALDOC,
QSOX1, ARLN, MRC2, PYCR1, PCSK1N, KRT34, C11orf68, ASS1, HLA-A, RPL28, ABHD14B, CLMB, RPS18, ACAP1, SEC61A1, NPDC1, GPT2, RACK1, ITGA5, RPS2, LONP1, S100A9, SNTA1, EDF1, ECI1,
ISG20, SLC6A8, SPAG4, CST3, CYB5R3, RPS15, SERTAD1, STC1, PFKFB4, TNNT1, CDC42EP1, RPL37A, PMEPA1, ENO1, DNPEP, SFTPA2, TAC4, VAT1, AVPI1, SLC2A3, MFGE8, MDK, PGM1, PSPH, FTL,
SERPINE1, TSTD1, SEC61G, SLAMF9, OSCAR, CTSD, TMEM255B, RPS5, PMM1, MEA1, METTL26, DNAJB2, CARHSP1, NCKIPSD, PFKP, MRPL13, GALE, HLA-C, PFKL, SH3GL1, ASL, KRTAP2-3, CNPY3, MZT2B, FAAP20,
GRN, LGALS3BP, C11orf24, PTPRN, SERP1, CLU, EEF1A2, SESN2, DHRS3, CARD19, MYBL2, SLC7A3, RNF138, PIGT, IDH2, RBCK1, DPYSL4, TBC1D9B, ADM, KLF2, RHOB, CSAG3, LINC02762, TSPO, SFXN3,
EDARADD, ATP5F1D, ARC, RPL36, NSMF, OLAH, WDR45, EEF1D, BNIP3, MTFP1, TLE5, VGF, C5orf46, HDAC5, RPL18A, RPL8, ETV4, PPP2R5B, MT3, LY6E, GPR108, ZNF395, NINJ1, GYS1, SLC7A5,
DDIT3, COL4A2, GUK1, NT5DC2, UBC, IGFBP6, LTBP3, CHLSN, CD44, MPP2, MICALL1, SHMT2, SNRPN, MPG, RPS19, EPN1, GRINA, BNIP3L, KISS1, GADD45GIP1, NFE2L1, ZYX, NUDT1, TAGLN2, EGFL7,
LTBP4, POLR2I, RPL37, FIBCD1, RPL18, PPP1R13L, PLP2, CCND2, CD81, ERGIC3, ARID5A, RHEBL1, DGCR6L, DUSP12, CKB, RIMKLA, RALY, PIH1D1, TPM2, KIFC3, FGF11, RPS27, TMEM134, DDX41, WDR45B,
SUN3, SPNS2, AK2, KCNG1, AGPAT2, TK1, RNF24, SLPI, CCN5, GPRC5C, SERPINA1, AK4, BAIAP2, HAX1, TMEM9, C1D, PPP1R14B, ERFE, DEPP1, HPCAL1, KCNMA1, EFNA3, MOGAT1, LSR, RTL8C,
EIF1, BBC3, KCTD11, F12, MAF1, IZUMO4, PHC2, UBXN6, CD320, SLC48A1, SMAGP, G0S2, FIBP, FOXD1, LAGE3, SLX1B, NENF, SLC1A4, TCTA, ERP29, POLD4, PHLDA3, RNPEPL1, CAPNS1, MAP4,
C12orf57, NOL3, RASSF7, BCKDK, PLK3, MAFF, EFEMP2, CSNK1E, ARHGEF1, BCL7C, LGALS7B, RPL3, GSTP1, RPL15, S100A6, SLC9A1, CIART, C19orf25, HBA1, SYTL1, HAP1, CDK16, INKA2, SEMA7A, TEAD4,
FSCN1, TXNIP, ITPKA, ACADVL, HSPB1, PXMP2, BHLHE40, HYAL3, TMEM145, HINT2, IL11, PROSER2, EGLN3, LOX, C1orf226, RAMP3, SCG5, MON1A, C19orf33, EMP3, EMD, ITGB5, PLXNB2, JUN, PHPT1,
YDJC, PRICKLE1, BEND5, GABARAPL1, TSKU, RDH13, PAXX, FAM174C, PIKFYVE, PPIB, VEGFB, TMEM74B, CRABP2, SELENON, STC2, GPAA1, WASF2, KRT7, CIB1, PPFIA4, NCAPG, DLGAP4, RNASEH1, ROBO3, FKBP9,
TCAF2, ANO7, FOSL2, PCED1A, NGF, GNL1, NR2F6, SLC75A1, RNF187, TCF15, KCTD15, PRMT2, MYO1E, CSRNP1, LOXL2, PTPRF, CGREF1, CCDC184, CDT1, CERCAM, ANKZF1, UBL7, CHPF, RHOF, PPDPF,
JDP2, PPP1R15A, VEGFA, CERS1, BOK, METRNL, MXI1, HILPDA, SLC10A3, SCN3B, RPL41, HRAS, RYR1, COL13A1, ANKRD37, RABAC1, SUMF2, DNASE2, ANG, TWF2, EIF3C, C19orf81, SLC2A4RG, CD99, RAB3A,
HAGH, FRG2, ENKD1, APRT, RBM38, CSNK1G2, LMNB2, SHISA5, TIMM17B, OSBP2, CLN6

Decreased expression (331):
DHRS2 CDC20 PIF1 SDF2L1 TPM1 MAGED1 CDCA3 AURKA CKS2 HSPA1A CCNB1 BIRC5 PRDX1 KIF20A FDFT1 CDKN3 HSP90AB1 KNSTRN TUBB4B BMP4 CALM2 PTTG1 TROAP GLS2 CDCA8
KPNA2 CRYAB SRSF2 ANXA2 DLGAP5 ATP5MC1 PPP1CC HNRNPD WASHC5 PSRC1 SRSF3 JPT1 HMGB3 RTCB KTN1 YWHAQ SNRPG RAN TIMM8B APOLD1 UQCR10 CCT5 EIF4G2 FTSJ3 SFPQ
SON PPIA CENPF XRCC6 ATP5F1B CCT6A PSMB5 CCT4 STMN1 HMGCS1 MCM3 HAPLN1 DNAJC8 COPS4 FSTL1 NUCKS1 TCP1 ILF2 NDUFA2 VMP1 RHOBTB3 SNRPA1 CCT2 CCNB2 DNAJA1
ACTG1 DYNLL1 ARL3 KRT10 SRP14 CNN3 TUBA1B RBM14-RBM4 EIF2B2 HSPA8 MRPL20 USP39 TIMM23 SRSF7 SEC61B PFDN1 TTF2 SOAT2 LAYN COPS6 XRCC5 UBE2E3 ATP5PF SAPCD2 TMSB4X
RINT1 DEF8 NPM1 HJURP MAGOHB URGCP-MRPS24 ERG28 COPS9 PSME4 CXCL14 KIF5B PRAME ADAM19 YY1 XPO1 HSPE1 OXA1L LNP1 HSBP1 TMEM97 UQCRQ HNRNPH2 PSMG2 ATP6V1D SKA2
DDX3X XRN2 PRELID3B DBI HNRNPDL NPR2 CCNA2 HSPD1 TOP2A LAMTOR4 PSMA1 TGFB2 MORF4L1 LRRN1 VDAC3 ARHGEF39 ZNF346 BEX2 CACYBP CAPN2 TAF7 CYB5A CTSC HIF1A ATP5PB
SEC13 RBM3 SOD1 CLTA COX15 CSE1L SMARCD1 CYCS SRFBP1 SRSF4 ARL6IP1 TUBB PCLO EBPL CLPTM1L SACK1D MELK CAPRIN1 GPATCH4 MRFAP1 PLK1 KIF4A TUBA1C GSPT1 HNRNPA2B1
YRDC TPX2 MRPS7 DDX5 RHOBTB1 PBK PPHLN1 DPM1 BAG2 DNMT1 ST13 ERBIN EBNA1BP2 SUMO2 NCAPD2 UQCRFS1 NLRP2B ZNF24 FASN CLIP4 ATP5F1A PLK2 IFT22 WTAP SNX5
RPF1 IL7R BUB3 PTRH2 GSTM4 PIMREG HBP1 CHORDC1 APPBP2 SLBP MATR3 EFTUD2 SPCS1 TIMM17A MRPL44 HSP90AA1 WNT11 SRSF1 EDIL3 SRSF6 CNBP PGRMC1 NDUFB6 PSMA5 HNRNPC
DAZAP2 LSM5 POLR2B RHEB ESCO2 MRPL41 CENPA DCAF13 PPA1 SERBP1 SERTAD4 REXO2 SLC25A5 ACTL6A SCLT1 UBE2T SF3B5 CRELD2 TRMT10C ADNP GXYLT1 ID3 SDHD TMPO BUB1B
ARMC10 COX17 HDGF POP5 MRPS35 RNF115 TACC3 FHOD1 NIFK RRP36 SELENOK SMARCAD1 PSMB2 GLT8D1 EIF5 GTF3C4 EPB41L3 MRPL33 FADD DCTPP1 TMED2 TNRC6B ARHGAP11A KIF2C ANXA7
SFMBT1 TRA2B REPIN1 NDUFA12 CCNC RCOR3 COA4 PHF20L1 SRP19 ABCD3 PTCD3 SAR1A DPEP2 ITGAE MPHOSPH6 OIP5 IGFBP5 PSMA2 NUP85 DDX24 SET PER3 PARP2 VCP PSPC1
DHX15 NAP1L1 CLTC GOLPH3L INCENP SLC35A5 HNRNPA1 QPRT MCM6 CCT3 HNRNPAB LTV1 PSMB7 CEP55 SIN3A MAP3K4 ISCA2 EID1 ID1 SKP1 DHX9 SIVA1 FUNDC1 SEC61A2 TOMM7
SAAL1 AHNAK CEP192 RPS27L DENR NUP98

Gene set: AF-12-IW93_10uM
Dose=10uM, 5-(2,4-Dichlorobenzyl)-2-(2-pyridinyl)-4,6-pyrimidinediamine, Hepcidin (LEAP-1) Antagonists;Antianemic;Ferroportin antagonist targeting SLC40A1 (Novartis, 3379829)
Link: https://pubchem.ncbi.nlm.nih.gov/compound/3379829
